Set: mepenzolate bromide-3829
Species: Homo sapiens
Database: Enrichr library Old CMAP
Set type: genes differentially expressed after treatment with a drug or compound
Resource: http://www.broadinstitute.org/cmap/

Up-regulated or higher (100):
- PLCH1 (phospholipase C eta 1)
- EPM2A (EPM2A glucan phosphatase, laforin)
- TYMP (thymidine phosphorylase)
- DENND6B (DENN domain containing 6B)
- SCN10A (sodium voltage-gated channel alpha subunit 10)
- PLA2G4C (phospholipase A2 group IVC)
- A4GALT (alpha 1,4-galactosyltransferase (P1PK blood group))
- SLC16A5 (solute carrier family 16 member 5)
- TASL (TLR adaptor interacting with endolysosomal SLC15A4)
- HLA-DMB (major histocompatibility complex, class II, DM beta)
- HFE (homeostatic iron regulator)
- CUBN (cubilin)
- MTAP (methylthioadenosine phosphorylase)
- PVR (PVR cell adhesion molecule)
- F11 (coagulation factor XI)
- NNAT (neuronatin)
- TNFRSF25 (TNF receptor superfamily member 25)
- KCNA5 (potassium voltage-gated channel subfamily A member 5)
- KCNAB2 (potassium voltage-gated channel subfamily A regulatory beta subunit 2)
- MUC4 (mucin 4, cell surface associated)
- REM1 (RRAD and GEM like GTPase 1)
- AAMDC (adipogenesis associated Mth938 domain containing)
- NFATC1 (nuclear factor of activated T cells 1)
- SLC24A1 (solute carrier family 24 member 1)
- PPARA (peroxisome proliferator activated receptor alpha)
- CYP2A7P1 (cytochrome P450 family 2 subfamily A member 7 pseudogene 1)
- NAB1 (NGFI-A binding protein 1)
- GABRB2 (gamma-aminobutyric acid type A receptor subunit beta2)
- VAV2 (vav guanine nucleotide exchange factor 2)
- CAMKK2 (calcium/calmodulin dependent protein kinase kinase 2)
- OPRL1 (opioid related nociceptin receptor 1)
- ACTA1 (actin alpha 1, skeletal muscle)
- EDIL3 (EGF like and discoidin domains 3)
- MAPRE3 (microtubule associated protein RP/EB family member 3)
- FLOT1 (flotillin 1)
- PRKACG (protein kinase cAMP-activated catalytic subunit gamma)
- TRA (T cell receptor alpha locus)
- GGTLC1 (gamma-glutamyltransferase light chain 1)
- THBS1 (thrombospondin 1)
- PDLIM3 (PDZ and LIM domain 3)
- OSGIN2 (oxidative stress induced growth inhibitor family member 2)
- TLE1 (TLE family member 1, transcriptional corepressor)
- HAO2 (hydroxyacid oxidase 2)
- PRY (PTPN13 like Y-linked)
- PLK3 (polo like kinase 3)
- VRTN (vertebrae development associated)
- NRF1 (nuclear respiratory factor 1)
- SOCS7 (suppressor of cytokine signaling 7)
- FBXW10B (F-box and WD repeat domain containing 10B)
- SMARCA4 (SWI/SNF related BAF chromatin remodeling complex subunit ATPase 4)
- PCNX2 (pecanex 2)
- TAF6L (TATA-box binding protein associated factor 6 like)
- EZR (ezrin)
- NUP88 (nucleoporin 88)
- HBB (hemoglobin subunit beta)
- PCBP3 (poly(rC) binding protein 3)
- OR12D2 (olfactory receptor family 12 subfamily D member 2)
- RBP4 (retinol binding protein 4)
- HR (HR lysine demethylase and nuclear receptor corepressor)
- SP100 (SP100 nuclear body protein)
- KLHL25 (kelch like family member 25)
- NFRKB (nuclear factor related to kappaB binding protein)
- RFX2 (regulatory factor X2)
- SLC2A3 (solute carrier family 2 member 3)
- EIF4EBP2 (eukaryotic translation initiation factor 4E binding protein 2)
- CNTN1 (contactin 1)
- SFTPA2 (surfactant protein A2)
- SLC16A3 (solute carrier family 16 member 3)
- ERC1 (ELKS/RAB6-interacting/CAST family member 1)
- PTK2B (protein tyrosine kinase 2 beta)
- USP29 (ubiquitin specific peptidase 29)
- CD1E (CD1e molecule)
- DICER1 (dicer 1, ribonuclease III)
- CEP295 (centrosomal protein 295)
- HTR4 (5-hydroxytryptamine receptor 4)
- KMO (kynurenine 3-monooxygenase)
- PRDM10 (PR/SET domain 10)
- SPPL2B (signal peptide peptidase like 2B)
- PIP5K1A (phosphatidylinositol-4-phosphate 5-kinase type 1 alpha)
- BCL11A (BCL11 transcription factor A)
- LOC100287076
- DAAM2 (dishevelled associated activator of morphogenesis 2)
- CHRD (chordin)
- EML2 (EMAP like 2)
- GPR85 (G protein-coupled receptor 85)
- NCR2 (natural cytotoxicity triggering receptor 2)
- ARSA (arylsulfatase A)
- TNFRSF17 (TNF receptor superfamily member 17)
- FBXL18 (F-box and leucine rich repeat protein 18)
- CBX2 (chromobox 2)
- HPGDS (hematopoietic prostaglandin D synthase)
- COL1A1 (collagen type I alpha 1 chain)
- THRB (thyroid hormone receptor beta)
- SP1 (Sp1 transcription factor)
- MIER2 (MIER family member 2)
- ERCC2 (ERCC excision repair 2, TFIIH core complex helicase subunit)
- PKNOX2 (PBX/knotted 1 homeobox 2)
- SPON1 (spondin 1)
- SCAND2P (SCAN domain containing 2 pseudogene)
- U2AF2 (U2 small nuclear RNA auxiliary factor 2)

Down-regulated or lower (100):
- ACADS (acyl-CoA dehydrogenase short chain)
- ADCY7 (adenylate cyclase 7)
- AFAP1 (actin filament associated protein 1)
- ANKZF1 (ankyrin repeat and zinc finger peptidyl tRNA hydrolase 1)
- APOLD1 (apolipoprotein L domain containing 1)
- ARID3B (AT-rich interaction domain 3B)
- ASPHD1 (aspartate beta-hydroxylase domain containing 1)
- BICRA (BRD4 interacting chromatin remodeling complex associated protein)
- BLNK (B cell linker)
- C4BPA (complement component 4 binding protein alpha)
- C5AR2 (complement C5a receptor 2)
- CALML5 (calmodulin like 5)
- CAMK1 (calcium/calmodulin dependent protein kinase I)
- CARS2 (cysteinyl-tRNA synthetase 2, mitochondrial)
- CASP3 (caspase 3)
- CDK3 (cyclin dependent kinase 3)
- CES3 (carboxylesterase 3)
- CIDEB (cell death inducing DFFA like effector b)
- CNKSR1 (connector enhancer of kinase suppressor of Ras 1)
- CNNM1 (cyclin and CBS domain divalent metal cation transport mediator 1)
- CORO7 (coronin 7)
- CRLF1 (cytokine receptor like factor 1)
- CSTA (cystatin A)
- CTNNB1 (catenin beta 1)
- CYP26A1 (cytochrome P450 family 26 subfamily A member 1)
- DEAF1 (DEAF1 transcription factor)
- DUSP9 (dual specificity phosphatase 9)
- EGFL7 (EGF like domain multiple 7)
- EGLN3 (egl-9 family hypoxia inducible factor 3)
- ENTREP1 (endosomal transmembrane epsin interactor 1)
- EVPL (envoplakin)
- FAM204A (family with sequence similarity 204 member A)
- FBXO2 (F-box protein 2)
- FHIP2B (FHF complex subunit HOOK interacting protein 2B)
- FIP1L1 (factor interacting with PAPOLA and CPSF1)
- FLJ22184
- FLT4 (fms related receptor tyrosine kinase 4)
- GRTP1 (growth hormone regulated TBC protein 1)
- GTF3C5 (general transcription factor IIIC subunit 5)
- H4C3 (H4 clustered histone 3)
- IRF6 (interferon regulatory factor 6)
- ITPKB (inositol-trisphosphate 3-kinase B)
- KDM8 (lysine demethylase 8 (putative))
- LINC01963 (long independently transcribed non-coding RNA 1963)
- LOC100272228
- LOC390998
- LOC728498
- LRCH3 (leucine rich repeats and calponin homology domain containing 3)
- MAP3K20 (mitogen-activated protein kinase kinase kinase 20)
- MICAL1 (microtubule associated monooxygenase, calponin and LIM domain containing 1)
- MNX1 (motor neuron and pancreas homeobox 1)
- MSMB (microseminoprotein beta)
- NALF1 (NALCN channel auxiliary factor 1)
- NLRX1 (NLR family member X1)
- NRGN (neurogranin)
- OSGIN1 (oxidative stress induced growth inhibitor 1)
- OVGP1 (oviductal glycoprotein 1)
- PER3 (period circadian regulator 3)
- PLEKHA6 (pleckstrin homology domain containing A6)
- PLEKHO1 (pleckstrin homology domain containing O1)
- PLEKHS1 (pleckstrin homology domain containing S1)
- POLL (DNA polymerase lambda)
- PTPRE (protein tyrosine phosphatase receptor type E)
- QSER1 (glutamine and serine rich 1)
- RAD54L2 (RAD54 like 2)
- RNF208 (ring finger protein 208)
- RPL23AP32 (ribosomal protein L23a pseudogene 32)
- S100A4 (S100 calcium binding protein A4)
- SAP30L-AS1 (SAP30L and GALNT10 antisense RNA 1)
- SLC25A23 (solute carrier family 25 member 23)
- SLCO2A1 (solute carrier organic anion transporter family member 2A1)
- SMARCD3 (SWI/SNF related BAF chromatin remodeling complex subunit D3)
- SMPDL3B (sphingomyelin phosphodiesterase acid like 3B)
- SPATA2L (spermatogenesis associated 2 like)
- STARD5 (StAR related lipid transfer domain containing 5)
- TAOK1 (TAO kinase 1)
- TBC1D17 (TBC1 domain family member 17)
- TBC1D19 (TBC1 domain family member 19)
- TGFB1I1 (transforming growth factor beta 1 induced transcript 1)
- TMEM53 (transmembrane protein 53)
- TONSL (tonsoku like, DNA repair protein)
- TRIM21 (tripartite motif containing 21)
- TRPV1 (transient receptor potential cation channel subfamily V member 1)
- TYRP1 (tyrosinase related protein 1)
- USB1 (U6 snRNA biogenesis phosphodiesterase 1)
- VEGFC (vascular endothelial growth factor C)
- VIPR1 (vasoactive intestinal peptide receptor 1)
- VPS9D1 (VPS9 domain containing 1)
- ZBTB3 (zinc finger and BTB domain containing 3)
- ZBTB48 (zinc finger and BTB domain containing 48)
- ZMYM3 (zinc finger MYM-type containing 3)
- ZNF136 (zinc finger protein 136)
- ZNF286A (zinc finger protein 286A)
- ZNF34 (zinc finger protein 34)
- ZNF442 (zinc finger protein 442)
- ZNF639 (zinc finger protein 639)
- ZNF747 (zinc finger protein 747)
- ZNF804A (zinc finger protein 804A)
- ZNF84 (zinc finger protein 84)
- ZSCAN2 (zinc finger and SCAN domain containing 2)
